BRD-K25340465_OSI-930_MCF7_24_h_3.33_um
Homo sapiens, Harmonizome dataset LINCS L1000 CMAP Signatures of Differentially Expressed Genes for Small Molecules

Set type: small molecule perturbation
Association: gene-small molecule associations by differential expression of gene following small molecule perturbation
Measurement: gene expression by L1000 assay

Increased expression (38):
- 1060P11.3
- AKR1B10 (aldo-keto reductase family 1 member B10)
- ALDOA (aldolase, fructose-bisphosphate A)
- ASPH (aspartate beta-hydroxylase)
- CALML5 (calmodulin like 5)
- CELF2 (CUGBP Elav-like family member 2)
- COL6A3 (collagen type VI alpha 3 chain)
- CRISP3 (cysteine rich secretory protein 3)
- CST7 (cystatin F)
- CXCL9 (C-X-C motif chemokine ligand 9)
- DUSP4 (dual specificity phosphatase 4)
- ENO1 (enolase 1)
- ENPP1 (ectonucleotide pyrophosphatase/phosphodiesterase 1)
- FOSL1 (FOS like 1, AP-1 transcription factor subunit)
- FST (follistatin)
- GBP2 (guanylate binding protein 2)
- GPNMB (glycoprotein nmb)
- GPX3 (glutathione peroxidase 3)
- GRB10 (growth factor receptor bound protein 10)
- HSPA6 (heat shock protein family A (Hsp70) member 6)
- KCNN4 (potassium calcium-activated channel subfamily N member 4)
- LIF (LIF interleukin 6 family cytokine)
- LOXL1 (lysyl oxidase like 1)
- LTF (lactotransferrin)
- MAOB (monoamine oxidase B)
- MYLK (myosin light chain kinase)
- PHLDA2 (pleckstrin homology like domain family A member 2)
- PIP (prolactin induced protein)
- PKM (pyruvate kinase M1/2)
- POSTN (periostin)
- RPS4Y1 (ribosomal protein S4 Y-linked 1)
- S100P (S100 calcium binding protein P)
- SETBP1 (SET binding protein 1)
- SOD2 (superoxide dismutase 2)
- SRSF6 (serine and arginine rich splicing factor 6)
- TFAP2B (transcription factor AP-2 beta)
- THBS1 (thrombospondin 1)
- VEGFA (vascular endothelial growth factor A)

Decreased expression (35):
- APLP2 (amyloid beta precursor like protein 2)
- CEMIP (cell migration inducing hyaluronidase 1)
- CREM (cAMP responsive element modulator)
- CXADR (CXADR cell adhesion molecule)
- DNAJC12 (DnaJ heat shock protein family (Hsp40) member C12)
- EPHA3 (EPH receptor A3)
- FAM234B (family with sequence similarity 234 member B)
- FCER1A (Fc epsilon receptor Ia)
- FEZ1 (fasciculation and elongation protein zeta 1)
- GHR (growth hormone receptor)
- GNAQ (G protein subunit alpha q)
- GPER1 (G protein-coupled estrogen receptor 1)
- GSTA4 (glutathione S-transferase alpha 4)
- H2BC12 (H2B clustered histone 12)
- H2BC12L (H2B clustered histone 12 like)
- HEBP1 (heme binding protein 1)
- IFIT1 (interferon induced protein with tetratricopeptide repeats 1)
- ITGA4 (integrin subunit alpha 4)
- LAGE3 (L antigen family member 3)
- MAP2K6 (mitogen-activated protein kinase kinase 6)
- MARCHF6 (membrane associated ring-CH-type finger 6)
- MEOX2 (mesenchyme homeobox 2)
- MYBL1 (MYB proto-oncogene like 1)
- PAK1 (p21 (RAC1) activated kinase 1)
- SCGB1A1 (secretoglobin family 1A member 1)
- SEC22B (SEC22 homolog B, vesicle trafficking protein)
- SELL (selectin L)
- SGK1 (serum/glucocorticoid regulated kinase 1)
- SORD (sorbitol dehydrogenase)
- SORL1 (sortilin related receptor 1)
- SPON1 (spondin 1)
- TGFBI (transforming growth factor beta induced)
- TPBG (trophoblast glycoprotein)
- TSC22D1 (TSC22 domain family member 1)
- YWHAE (tyrosine 3-monooxygenase/tryptophan 5-monooxygenase activation protein epsilon)
